CPC013 VCAP 24H-bas 09104376-10.0
Homo sapiens, Enrichr library LINCS L1000 Chem Pert

Set type: genes differentially expressed after treatment with a drug or compound
Resource: https://clue.io/

Up-regulated or higher (47):
- HADHB (hydroxyacyl-CoA dehydrogenase trifunctional multienzyme complex subunit beta)
- ALDH18A1 (aldehyde dehydrogenase 18 family member A1)
- TP53 (tumor protein p53)
- CFLAR (CASP8 and FADD like apoptosis regulator)
- CAPRIN2 (caprin family member 2)
- ATAT1 (alpha tubulin acetyltransferase 1)
- UTP25 (UTP25 small subunit processome component)
- BAX (BCL2 associated X, apoptosis regulator)
- AZI2 (5-azacytidine induced 2)
- CDKN2D (cyclin dependent kinase inhibitor 2D)
- DNAJC2 (DnaJ heat shock protein family (Hsp40) member C2)
- KYAT3 (kynurenine aminotransferase 3)
- CHKB (choline kinase beta)
- HLTF (helicase like transcription factor)
- HNRNPH2 (heterogeneous nuclear ribonucleoprotein H2)
- HEBP1 (heme binding protein 1)
- SCP2 (sterol carrier protein 2)
- GATA3 (GATA binding protein 3)
- ASMT (acetylserotonin O-methyltransferase)
- HESX1 (HESX homeobox 1)
- ATXN7L1 (ataxin 7 like 1)
- IKBKB (inhibitor of nuclear factor kappa B kinase subunit beta)
- ESS2 (ess-2 spliceosome associated protein)
- ALDH6A1 (aldehyde dehydrogenase 6 family member A1)
- AURKA (aurora kinase A)
- PLS1 (plastin 1)
- RAB27A (RAB27A, member RAS oncogene family)
- GNAQ (G protein subunit alpha q)
- ATP9A (ATPase phospholipid transporting 9A)
- GREM2 (gremlin 2, DAN family BMP antagonist)
- CXCR1 (C-X-C motif chemokine receptor 1)
- HLF (HLF transcription factor, PAR bZIP family member)
- EIF4E2 (eukaryotic translation initiation factor 4E family member 2)
- ADAMTS2 (ADAM metallopeptidase with thrombospondin type 1 motif 2)
- DNAH3 (dynein axonemal heavy chain 3)
- KIAA0753 (KIAA0753)
- BTC (betacellulin)
- NALF2 (NALCN channel auxiliary factor 2)
- GAR1 (GAR1 ribonucleoprotein)
- KAT6A (lysine acetyltransferase 6A)
- AAGAB (alpha and gamma adaptin binding protein)
- BABAM2 (BRISC and BRCA1 A complex member 2)
- ELK4 (ETS transcription factor ELK4)
- REX1BD (required for excision 1-B domain containing)
- GYS1 (glycogen synthase 1)
- ASGR1 (asialoglycoprotein receptor 1)
- EVA1B (eva-1 homolog B)

Down-regulated or lower (87):
- HTR3A (5-hydroxytryptamine receptor 3A)
- RPA1 (replication protein A1)
- ADAMTS7 (ADAM metallopeptidase with thrombospondin type 1 motif 7)
- BNIP3 (BCL2 interacting protein 3)
- CALU (calumenin)
- PRDM16 (PR/SET domain 16)
- NPM3 (nucleophosmin/nucleoplasmin 3)
- IFNA14 (interferon alpha 14)
- NPM1 (nucleophosmin 1)
- MCTP1 (multiple C2 and transmembrane domain containing 1)
- CUL9 (cullin 9)
- ARID4B (AT-rich interaction domain 4B)
- IL12A (interleukin 12A)
- MPP3 (MAGUK p55 scaffold protein 3)
- ACLY (ATP citrate lyase)
- TM9SF2 (transmembrane 9 superfamily member 2)
- ARHGAP22 (Rho GTPase activating protein 22)
- DTNA (dystrobrevin alpha)
- TBC1D1 (TBC1 domain family member 1)
- PPAN (peter pan homolog)
- TM4SF1 (transmembrane 4 L six family member 1)
- SFI1 (SFI1 centrin binding protein)
- PRR14 (proline rich 14)
- MAP4K1 (mitogen-activated protein kinase kinase kinase kinase 1)
- ITGBL1 (integrin subunit beta like 1)
- ARHGAP19 (Rho GTPase activating protein 19)
- IGF1R (insulin like growth factor 1 receptor)
- NPHS1 (NPHS1 adhesion molecule, nephrin)
- PUS7L (pseudouridine synthase 7 like)
- DSG2 (desmoglein 2)
- CAB39 (calcium binding protein 39)
- RREB1 (ras responsive element binding protein 1)
- CYCS (cytochrome c, somatic)
- NUDT21 (nudix hydrolase 21)
- TSKU (tsukushi, small leucine rich proteoglycan)
- MTA1 (metastasis associated 1)
- IFNGR1 (interferon gamma receptor 1)
- LMO4 (LIM domain only 4)
- DLEC1 (DLEC1 cilia and flagella associated protein)
- PRKCI (protein kinase C iota)
- IRF5 (interferon regulatory factor 5)
- PLD1 (phospholipase D1)
- PPP2R5C (protein phosphatase 2 regulatory subunit B'gamma)
- KRT19P2 (keratin 19 pseudogene 2)
- PPP2R5B (protein phosphatase 2 regulatory subunit B'beta)
- STX4 (syntaxin 4)
- RTN3 (reticulon 3)
- IQSEC3 (IQ motif and Sec7 domain ArfGEF 3)
- PLEKHH3 (pleckstrin homology, MyTH4 and FERM domain containing H3)
- NR4A1 (nuclear receptor subfamily 4 group A member 1)
- IMPDH1 (inosine monophosphate dehydrogenase 1)
- H2BC8 (H2B clustered histone 8)
- PPIA (peptidylprolyl isomerase A)
- ATXN1 (ataxin 1)
- GABPB1 (GA binding protein transcription factor subunit beta 1)
- HTR2C (5-hydroxytryptamine receptor 2C)
- INPP5D (inositol polyphosphate-5-phosphatase D)
- CAD (carbamoyl-phosphate synthetase 2, aspartate transcarbamylase, and dihydroorotase)
- NPAS2 (neuronal PAS domain protein 2)
- TAF4 (TATA-box binding protein associated factor 4)
- ITPR1 (inositol 1,4,5-trisphosphate receptor type 1)
- HAVCR1 (hepatitis A virus cellular receptor 1)
- KIF15 (kinesin family member 15)
- NOX4 (NADPH oxidase 4)
- IQCH (IQ motif containing H)
- ADARB1 (adenosine deaminase RNA specific B1)
- PRAMEF11 (PRAME family member 11)
- NRXN2 (neurexin 2)
- MYO10 (myosin X)
- PRDM5 (PR/SET domain 5)
- KCNQ2 (potassium voltage-gated channel subfamily Q member 2)
- ZFAND5 (zinc finger AN1-type containing 5)
- STK38 (serine/threonine kinase 38)
- LAG3 (lymphocyte activating 3)
- NOX1 (NADPH oxidase 1)
- WFDC8 (WAP four-disulfide core domain 8)
- KDM4A (lysine demethylase 4A)
- TAF6 (TATA-box binding protein associated factor 6)
- LAMP2 (lysosome associated membrane protein 2)
- USP7 (ubiquitin specific peptidase 7)
- INHBE (inhibin subunit beta E)
- HSPG2 (heparan sulfate proteoglycan 2)
- NCAPD2 (non-SMC condensin I complex subunit D2)
- CXCR4 (C-X-C motif chemokine receptor 4)
- PTPRC (protein tyrosine phosphatase receptor type C)
- KAT8 (lysine acetyltransferase 8)
- CAT (catalase)
